Cortisone-206 mg/kg in CMC-Rat-Liver-3d
Rattus norvegicus, Enrichr library DrugMatrix

Set type: genes differentially expressed in rat or human cells and tissues after a compound
Resource: https://ntp.niehs.nih.gov/drugmatrix/

Up-regulated or higher (294):
Ftcd, Prxl2b, Msrb2, Kdelr1, Cmtr1, Hmga2, Orm1, Psma5, Cyp8b1, Mgat4b, Bnip3l, Hmgn1, Ube2l6, Stbd1, Slc27a2, Ldhal1, Hadh, Amacr, Cyp3a18, Rnf10, Fbxo9, Ppm1a, Tmed2, Rbp1, Csrp1,
Hsd17b2, Ca5a, Cpt1a, Sec11c, Ip6k1, Cyp4f6, Gdi2, Serp1, Osgin1, Pitpnb, Asgr2, Bsg, Papss2, Reep6, SULT1C1, Tars1, Tcp1, Hao2, Nit1, Sft2d2, Tmem50a, Fabp1, Apoa1, Nipsnap3a, Fabp7,
Stac3, Mterf4, Azgp1, Abhd2, Gjb1, Slc66a2, Cdh1, Kat2b, Hspa5, Atp5mc1, Rarres2, Eif5, Cyp1a2, Usp33, Khk, Atosa, Gchfr, Ssr2, Lcat, Psma4, Serpina3n, CES5, Acads, Emc3, Plcg1,
Slc46a1, Pdia4, Cavin3, Swi5, Lias, Xpo7, Cyp2f4, Nek7, Aadat, Cp, Pgrmc1, Cdc50a, Map2k5, Psmb7, Acox2, Sod1, Atp5mf, Cyp2c6, Dpys, Osbpl9, Tmem214, Sdf4, Pgk1, Mtarc2, Serpina3m,
Mogs, Ethe1, Pccb, Pfkfb1, Eef2, Cnppd1, Copa, Fgb, Fahd2a, Gk, Sigmar1, Cd302, Chchd3, Tcea3, C1s, Itih4, Raly, Nme2, Abcb11, Psmb3, Ppp1ca, RGD1565889, Lgals8, Hsd17b6, Exosc5,
Acaa2, Pcyt2, Cmpk1, Derl1, Pyroxd2, Cyp2a2, Lypla1, Psmd2, Cdo1, Acaca, Txndc15, A2m, Gnmt, Gcgr, Prkd3, Auh, Acadl, Copb2, LOC302085, P4hb, Oaf, Psmc4, Cyp2c11, Copg1, Cyp2c22,
Zfp260, Serping1, Pxmp2, Carhsp1, Mat2b, Adtrp, Sdhb, Rcl1, Tsen34, Cib2, Nnt, Rpsa, Crot, Copz1, Manf, Stx5, Trappc6a, Cyp2e1, Tsc22d1, Decr1, G3bp2, Atp6v0b, C4bpa, HSD3B, C18h18orf32,
Use1, Rdh16, Mocs1, Slc19a2, Stt3b, Yipf5, LOC364802, Isyna1, Gls2, Dpagt1, Ugdh, Echs1, Akr1c14, Slc22a18, Arf5, Plekhb1, Slc22a7, Lamp2, Isca2, Rb1, Psmd6, Ivd, Abat, Sult1e1, Anapc11,
Hoga1, C3, Atp5f1c, Fabp2, Vtn, Ldhd, Bag3, Creld2, Fbxw5, Ndufs2, Slco2b1, Akap8l, Ndufa5, Bckdhb, Psmd3, LOC120101643, Dus1l, Crym, Adra2b, Itih3, Psmc2, RGD1309362, Eci3, Abcc2, C9,
Thnsl2, Ephx2, Comt, Akr1a1, Pttg1ip, Grpel1, Lhpp, Acaa1b, Pdia3, Mrpl9, Acadvl, Pon1, Uso1, Pigr, Mrpl32, Akr7a3, Col18a1, Fkbp11, Uqcrc2, Hspa8, Rpl39, Cdh17, Slc22a1, Psmb4, Abcb6,
Mst1, Cyp3a9, Sdf2l1, Tmed9, Ttn, Canx, Clu, Ssr3, Xylb, Irak1, Pc, Fahd1, C1qb, Aifm1, Haao, Fth1, Mrps33, Dnpep, Psme1, Echdc2, Jade1, Thap3, Fbp1, Arl1, Mrps23,
Marchf6, Nipsnap1, Dhrs3, Amigo3, Hp, Ugp2, Abcc6, Stard10, Nedd4l, UGT1A6, Acsl1, Mpst, Mlycd, Cxcl12, Diaph1, Ldha, Apoe, Lamtor2, Cyp3a23-3a1

Down-regulated or lower (306):
Sult2a1, Smim14, Prodh2, Tram1, RGD1561181, Txnip, Sult1a1, Rps3a, Srm, Pgam1, Sc5d, Ahcy, Ndufb5, Urah, Nrbp2, Cd74, Cox14, LOC120102456, Cd14, Rps6, Rpl12, C4bpb, Ctsc, Banf1, Slc25a30,
Vkorc1, Mcrip2, Lypla2, Dcxr, Capn15, Pmvk, Hmgcs1, Id2, Plbd2, Acsl4, Acss2, Chpt1, Anpep, Ssna1, Ces1c, Rpl6, Atp5po, Mgat3, Slpi, Zfp36, Sypl1, Hrg, Cpb2, Cisd1, Faap24,
Hacl1, Fetub, Bola3, Selenop, Cdk1, Rab29, Gck, Rpl29, Dusp7, Slc6a13, Rps5, Otc, Nap1l4, Apcs, Slc25a25, Asgr1, Zfand6, Spc24, Tm4sf4, Rps8, Stmn1, Snx3, Acta2, Dram2, Txn1,
Lage3, Mfsd2a, Mrps5, Pabir1, Rpl32, Chst10, C17h6orf62-ps1, Apoa5, Srd5a1, Rps11, Tmem150a, Cxxc5, Cldn3, Ndufa3, Msmo1, Ppp4r3a, Ibsp, Plbd1, Ppp1r3c, Aldh3a2, Mgmt, Cideb, Vdac3, Fads2, Ghdc,
Anp32e, Timm10, Ca3, RGD1565157, Nop9, Gclm, Mtarc1, Ankrd13c, Kynu, Rpl23, Sub1, Inmt, Polg2, C1qbp, Nudt7, Slc37a4, Tsc22d3, Prph, Grhpr, Rps20, Plg, Klf9, Col4a1, Serpind1, Ebp,
Rps10, Tfrc, Depp1, Snrpel1, Acadm, Prdx2, Pck1, Fmo1, Ran, Tprg1l, Mat1a, Cmc1, Tpt1, Rraga, Atp1b1, Hacd2, Hprt1, Arl6ip5, Nrep, Kcna2, Cdv3l1, Acox1, Nedd4, Macroh2a1, Upb1,
Tmem14c, Fasn, Mbl1, Kmo, Mrps7, Pnp, Btf3, Inpp5d, Bkgd, Irf2bpl, Tbca, Glod5, Gstt3, RT1-Da, Ndufb11, Havcr1, Dpp4, Timm8a1, Mdh2, Nomo1, Adh1c, Rida, Hnrnpk, G6pc1, Msrb1,
C5h1orf210, Npc2, Nptxr, Tyrobp, Pecr, Ybx3, Tmt1a, Mrpl41, Rpl10a, Hhex, Tmed7, Acly, Tubb4b, Tat, Tacr1, Dgat2, Rps19, Atp5f1d, Cd99l2, Calm2, Eef1b2, Calm3, Mgst1, Cib1, Fcna,
Gda, Popdc2, Eif3h, Tnf, Cebpa, Ctsl, Il33, Tmem176a, Igfbp3, Ndufv2, Adhfe1, Ccl6, Minpp1, Baat, Washc3, Pxmp4, Bri3, Prdx4, Dstn, Vdac2, Gc, Rack1, Lamp1, Hsd17b10, Rps15,
Mpc1, Apoc1, Id3, Cdc42, Pcbp1, Clpx, Fmo3, Ehhadh, Spp2, Pemt, Akr1d1, Psma6, Hspe1, Serpina3c, Sptbn1, Slc10a1, Degs1, C1qc, Cmbl, Vps51, Cth, Dynlt3, Sparc, Cept1, Rnase4,
Pdia5, Eif4a1, Gsta2, Phb2, Cela1, Nr1h4, Cox7b, Scp2, Dusp11, Zfp36l1, Atp5f1a, Gclc, Nudt4, Btg2, Dnajc8, Fmo5, Mif, Pon2, Slc2a2, Plpp2, Sert1, Agpat2, Avpr1a, Pnrc1, Immt,
Zc3h15-ps3, Acy1, Cfl1, Cops9, Glul, Nlgn2, Rad23b, Tsku, Rbis, Dusp2, Idi1, Glyatl2, Cox5a, Ppif, Ang, G0s2, Esd, Serpina10, Jun, Cyp51, Mal2, Sumo3, Gabarap, Tmem256, Atp5mc3,
Gfer, Dnajc3, Gbe1, C10h5orf15, Gstm1, Gsta3
